# linc1386 experiment 89

Organism: Mus musculus
Source: LncRNA2Target, expression changes after lncRNA knockdown or overexpression

Genes that go up (26):
- Sall2 (spalt like transcription factor 2)
- Tmem98 (transmembrane protein 98)
- Plekha5 (pleckstrin homology domain containing A5)
- Neu2 (neuraminidase 2)
- Stk38 (serine/threonine kinase 38)
- Otx2 (orthodenticle homeobox 2)
- Fras1 (Fraser extracellular matrix complex subunit 1)
- Olfr43
- Prps2 (phosphoribosyl pyrophosphate synthetase 2)
- Plxnb1 (plexin B1)
- Cerk (ceramide kinase)
- Dntt (deoxynucleotidyltransferase, terminal)
- 1810027L02Rik (RIKEN cDNA 1810027L02 gene)
- Or13p4 (olfactory receptor family 13 subfamily P member 4)
- Ush1g (USH1 protein network component sans)
- Crmp1 (collapsin response mediator protein 1)
- Rragd (Ras-related GTP binding D)
- Mid1ip1 (Mid1 interacting protein 1 (gastrulation specific G12-like (zebrafish)))
- Macroh2a3 (macroH2A.3 histone)
- Hmx1 (H6 homeobox 1)
- Ptpn13 (protein tyrosine phosphatase, non-receptor type 13)
- Prelid3a (PRELI domain containing 3A)
- Cda (cytidine deaminase)
- Slamf6 (SLAM family member 6)
- Bcl11a (BCL11 transcription factor A)
- Hunk (hormonally upregulated Neu-associated kinase)

Genes that go down (55):
- Acot9 (acyl-CoA thioesterase 9)
- Ak1 (adenylate kinase 1)
- Arl6 (ADP-ribosylation factor-like 6)
- Asns (asparagine synthetase)
- Atg3 (autophagy related 3)
- Atp6v1e1 (ATPase, H+ transporting, lysosomal V1 subunit E1)
- Blvra (biliverdin reductase A)
- Cd109 (CD109 antigen)
- Cdk16 (cyclin dependent kinase 16)
- Chp1 (calcineurin-like EF hand protein 1)
- Coq10b (coenzyme Q10B)
- Cryab (crystallin, alpha B)
- Cth (cystathionine gamma lyase)
- Dcun1d3 (defective in cullin neddylation 1 domain containing 3)
- Dnajc12 (DnaJ heat shock protein family (Hsp40) member C12)
- Dnmt3l (DNA methyltransferase 3-like)
- E130202H07Rik (RIKEN cDNA E130202H07 gene)
- Eif2s3x (eukaryotic translation initiation factor 2, subunit 3, structural gene X-linked)
- Evl (Ena-vasodilator stimulated phosphoprotein)
- Foxm1 (forkhead box M1)
- Gins1 (GINS complex subunit 1)
- Gpr107 (G protein-coupled receptor 107)
- Hspb1 (heat shock protein family B (small) member 1)
- Ipo9 (importin 9)
- Itgae (integrin alpha E, epithelial-associated)
- Jarid2 (jumonji and AT-rich interaction domain containing 2)
- Lck (lck proto-oncogene, Src family tyrosine kinase)
- Lgals3 (lectin, galactose binding, soluble 3)
- Map3k3 (mitogen-activated protein kinase kinase kinase 3)
- Mmp11 (matrix metallopeptidase 11)
- Morc1 (microrchidia 1)
- Mylpf (myosin light chain, phosphorylatable, fast skeletal muscle)
- Ngfr (nerve growth factor receptor (TNFR superfamily, member 16))
- Nphp1 (nephronophthisis 1 (juvenile) homolog (human))
- Nrp2 (neuropilin 2)
- Nup58 (nucleoporin 58)
- Orc6 (origin recognition complex, subunit 6)
- Osbpl9 (oxysterol binding protein-like 9)
- Pdlim1 (PDZ and LIM domain 1 (elfin))
- Pex5 (peroxisomal biogenesis factor 5)
- Pfkfb1 (6-phosphofructo-2-kinase/fructose-2,6-biphosphatase 1)
- Plgrkt (plasminogen receptor, C-terminal lysine transmembrane protein)
- Pnpo (pyridoxine 5'-phosphate oxidase)
- Rhoj (ras homolog family member J)
- Selenom (selenoprotein M)
- Sirt7 (sirtuin 7)
- Slc52a3 (solute carrier protein family 52, member 3)
- Slc6a8 (solute carrier family 6 (neurotransmitter transporter, creatine), member 8)
- Tcn2 (transcobalamin 2)
- Tgm1 (transglutaminase 1, K polypeptide)
- Tinagl1 (tubulointerstitial nephritis antigen-like 1)
- Tmed4 (transmembrane p24 trafficking protein 4)
- Ubl3 (ubiquitin-like 3)
- Usp25 (ubiquitin specific peptidase 25)
- Wwtr1 (WW domain containing transcription regulator 1)
